# C9ORF96 knockdown 96h A375

Organism: Homo sapiens
Source: Enrichr library L1000 Kinase and GPCR Perturbations
Set type: genes differentially expressed after knockdown, knockout, mutation or overexpression of the named gene
Resource: https://clue.io/

Up-regulated or higher (300):
A4GALT, ABCA5, ACSM5, ACTA2, ADAMTS13, ADAMTS8, ADAP1, ADCYAP1R1, ADGRB1, ADGRD2, ADRA2C, AGAP2, AGK, AKAP5, ALDH1B1, AMPD2, APBA3, APC2, APOC4, AQP6, ARL3, ASIC4, ATP4A, ATP4B, ATP5F1D,
ATP9A, BCAN, BOP1, BRCA2, BRF1, BRF2, BRWD1, C2CD3, C6orf47, CACNA1I, CANT1, CARD10, CCDC134, CCKAR, CCNG2, CCNJL, CDADC1, CDH15, CDX2, CENPO, CEP131, CLEC16A, CNPY4, COQ6, CORO1B,
COX7A2, CRACDL, CRX, CRYBB2P1, CSF2RA, CTNNA1, CYBC1, CYTH2, CYTH3, DDX27, DGKQ, DIP2C, DMPK, DOC2B, DOHH, DRD4, DUSP8, EEF1AKMT2, EFNB1, EIF2AK1, EIF3G, EPHA3, ERICH1, ESRRA, ETV2,
ETV7, FAM171A1, FAM182A, FAM3A, FARSA, FASTK, FBXL18, FGF18, FGF22, FKBP1A, FN3K, FOXG1, FOXL1, FOXP3, GABRA2, GABRB1, GADD45G, GAN, GFER, GLUD2, GNAT1, GNS, GP5, GPR137, GPR162,
GPR25, GRIK2, H2AC15, H2AC4, H2BC11, HAB1, HERC2, HIBCH, HIC1, HIKESHI, HMGB3P1, HNF1A, HOXA3, HOXB3, HOXD9, HTN3, HTR7P1, HUNK, IBA57, IGH, IGHA1, IL36A, IL6, INSRR, INTS15,
IRGQ, KCNA10, KCNG1, KCNJ4, KCNQ1DN, KCTD13, KIF3B, KIT, KLF17P1, KLF8, KLHL29, KLK14, KRT12, LCMT2, LCOR, LHX5, LIMS3, LINC02249, LLPH, LOC100129648, LOC100130741, LOC100170939, LOC100272216, LOC100294145, LOC440792,
LOC729164, LSM1, LSS, LTB, LZTS1, MACF1, MAGIX, MAPK11, MAPK4, MAPK8IP3, MAPRE3, MEF2D, MFSD11, MGAT3, MIA3, MLXIPL, MMP11, MMP17, MOCS3, MOGAT2, MRM1, MTA1, MTHFSD, MYF5, MYL10,
MYO7A, NAG18, NAGLU, NBR2, NCDN, NCOR1, NEURL1, NEUROG3, NKX6-1, NPAS1, NPPA, NRP1, NTRK3, OR7A17, OSGEP, PADI2, PAX8, PCCA, PCDHB13, PDE1B, PDE1C, PDZD7, PGAP2, PGGT1B, PIDD1,
PLEKHF1, PLEKHG6, PNPLA2, POFUT2, POLRMT, POU2F2, PPCDC, PPFIBP1, PPME1, PRCC, PRDM8, PRICKLE3, PRKCG, PTMS, PTPRR, PXN, PYGO1, PYHIN1, RAB2A, RBM17, REX1BD, RFXAP, RGR, RGS7, RNF138,
RNF24, RNF40, RNGTT, ROBO3, RORB, RRBP1, RRP12, S100A5, S1PR2, SATB1, SDC2, SEC14L5, SHANK2, SIVA1, SIX5, SIX6, SLC16A8, SLC22A17, SLC26A6, SLC28A1, SLC38A10, SLC50A1, SLC52A2, SLC75A1, SLC7A10,
SLC9A7, SMPDL3B, SNRNP70, SPANXC, SPG7, SPIDR, SRCAP, SYT5, TBX2, TBX4, TBX6, TGS1, THOC6, TMEM121, TMEM132A, TMEM238L, TMEM74B, TMSB4Y, TNK2, TNKS, TP53I11, TPM2, TRADD, TREH, TRMU,
TRPV4, TRPV5, TTC38, TUT1, UBE2W, UBTD1, ULK2, UNC45A, UNC93A, VCPIP1, VPS35L, WSCD2, XRCC1, ZBTB7A, ZFHX2, ZFR, ZFYVE16, ZNF137P, ZNF205, ZNF264, ZNF444, ZNF500, ZNF768, ZNF787, ZSWIM8

Down-regulated or lower (300):
AAR2, ABCC8, ACTL7B, ACTR3, ADAM17, ADAM18, ADPRM, ADRM1, AGER, AGO4, AMIGO2, APOOL, ARHGAP24, ARHGDIB, ARL5A, ASAP1-IT1, ASCC1, ASTN2, ATF7IP, ATG10, ATG14, ATP5PO, ATP6V0C, B3GNT1, BABAM2,
BHMT, BTBD18, BTF3, C1orf159, CALML4, CAMK2G, CAPN2, CARHSP1, CASKIN2, CBR1, CCDC7, CCDC90B, CCNT2, CCT5, CCT8, CD33, CD46, CD53, CDC23, CDC25C, CFAP74, CHMP2B, CIDEB, CLASP2, CLPS,
CNBP, CNGB3, COA3, CRABP1, CRLF3, CRY2, CSDE1, CST8, CSTF2, CTRB2, CTRL, CYP2B7P, CYP2R1, DDI2, DDX51, DGCR11, DLEU2, DNAJA4, DNM1L, DPT, DSC1, E2F6, EAF2, EEF1A2, EFR3B,
EGFR, ENSA, EPB42, EYA3, FABP4, FAF1, FAM174C, FEN1, FGR, FMO4, FNDC11, FOCAD, FOLR2, FOXM1, FRMD4A, FRMD4B, FSCN3, GADD45B, GINS3, GLI3, GLP1R, GLRX5, GML, GNAQ, GPN3,
GTF3C3, H2AP, HEATR1, HEMK1, HMCES, HMGN2, HMGN3, HMGN5, HPS5, HSPA14, HTR1D, HTR1E, IDI1, IDI2-AS1, IER3IP1, IFT122, IHH, INSL3, JAK1, KAT8, KATNA1, KIF11, KLHL20, KLK2, KPNA3,
KRT38, KRT84, KYAT1, LAS1L, LCP2, LENEP, LGALS4, LIMD1, LINC00474, LMX1B, LOC100128640, LOC100129361, LOC440434, LPAR6, LRP8, LRRC37BP1, LRRC41, LUZP4, LYZL6, MCUR1, MED6, MEIS2, MGAT5, MIR600HG, MPPE1,
MRPS18C, MS4A1, MSH3, MSH6, MSN, MT1X, MT2A, MTO1, MYF6, NAA11, NAA16, NAA60, NAGK, NAT9, NBEAL2, NCAPH, NDUFA13, NHEJ1, NIT1, NPC1L1, NR0B1, NR6A1, NSUN6, NUP37, NUP62CL,
OGFRL1, OLA1, OR5I1, PADI3, PARP16, PART1, PCF11, PCID2, PCMT1, PCNP, PDHA2, PGM5, PGP, PHB2, PHF7, PIGK, PIK3C2G, PISD, PLAC4, PLAGL2, PLEKHM1, PLIN3, PLP2, POGK, POLQ,
POLR2C, POM121L9P, POU4F2, PPIB, PPP2R2D, PPT2, PREPL, PRKAG2, PRKAR2A, PRKD3, PSG11, PSMC3IP, PSMD9, PSORS1C2, PTPRJ, RABEP2, RBM19, RBMS2, RFWD3, RMND5B, RNASEH2B, RND3, RNF2, RNF7, RNFT2,
RPS28, RRAGA, RTN3, RWDD3, SCARB1, SEC61B, SHCBP1, SHCBP1L, SLC35F6, SLC39A8, SLC6A4, SLCO2B1, SMPDL3A, SMYD5, SNAPC4, SNX7, SORD, SOX5, SPC25, SPG21, SPRING1, SPRY1, SPTLC1, SRGN, STAM,
STRADA, STUB1, SYDE1, SYNGR2, SYNGR4, TADA3, TBL2, TBL3, TBX19, TFAP2B, TGOLN2, THOC1, TIMELESS, TM4SF1, TMBIM4, TMEM214, TNFRSF25, TOMM70, TPRKB, TRIP13, TSN, TSPO2, TTLL7, TTR, TUBG1,
UBE2D4, UBE2I, UBE3B, UBE4B, UBIAD1, UCHL5, UIMC1, UMPS, URB1, URB2, VAMP3, VAT1, VPS52, VRK2, WAS, WDR33, WNT8B, ZBTB40, ZCWPW1, ZDHHC6, ZNF12, ZNF202, ZNF652, ZNHIT2, ZWILCH
